Organism: Homo sapiens
Source: Enrichr library Old CMAP
Set type: genes differentially expressed after treatment with a drug or compound
Resource: http://www.broadinstitute.org/cmap/

Up-regulated or higher (100):
- ABCB9 (ATP binding cassette subfamily B member 9)
- ACADS (acyl-CoA dehydrogenase short chain)
- ACSBG1 (acyl-CoA synthetase bubblegum family member 1)
- AGMAT (agmatinase (putative))
- ARC (activity regulated cytoskeleton associated protein)
- ARHGEF4 (Rho guanine nucleotide exchange factor 4)
- ARL3 (ARF like GTPase 3)
- ASAP3 (ArfGAP with SH3 domain, ankyrin repeat and PH domain 3)
- ATF5 (activating transcription factor 5)
- BAG4 (BAG cochaperone 4)
- CCL27 (C-C motif chemokine ligand 27)
- CD40 (CD40 molecule)
- CDC42BPA (CDC42 binding protein kinase alpha)
- CILP (cartilage intermediate layer protein)
- CLSTN3 (calsyntenin 3)
- CNPPD1 (cyclin Pas1/PHO80 domain containing 1)
- COL10A1 (collagen type X alpha 1 chain)
- CRYBG3 (crystallin beta-gamma domain containing 3)
- CYP3A4 (cytochrome P450 family 3 subfamily A member 4)
- DCTN2 (dynactin subunit 2)
- DEF6 (DEF6 guanine nucleotide exchange factor)
- DEPDC5 (DEP domain containing 5, GATOR1 subcomplex subunit)
- DOCK6 (dedicator of cytokinesis 6)
- EDNRA (endothelin receptor type A)
- EPYC (epiphycan)
- ERAP1 (endoplasmic reticulum aminopeptidase 1)
- ERC2-IT1 (ERC2 intronic transcript 1)
- ETNK2 (ethanolamine kinase 2)
- FABP3 (fatty acid binding protein 3)
- FMO5 (flavin containing dimethylaniline monoxygenase 5)
- FOXA2 (forkhead box A2)
- FPR1 (formyl peptide receptor 1)
- G0S2 (G0/G1 switch 2)
- GMPR (guanosine monophosphate reductase)
- GRIN1 (glutamate ionotropic receptor NMDA type subunit 1)
- GRIP2 (glutamate receptor interacting protein 2)
- HHAT (hedgehog acyltransferase)
- HLA-DPA1 (major histocompatibility complex, class II, DP alpha 1)
- HOXB6 (homeobox B6)
- HTR1B (5-hydroxytryptamine receptor 1B)
- IFT54 (intraflagellar transport 54)
- IGHG1 (immunoglobulin heavy constant gamma 1 (G1m marker))
- INPP4A (inositol polyphosphate-4-phosphatase type I A)
- INPP5B (inositol polyphosphate-5-phosphatase B)
- ITGA3 (integrin subunit alpha 3)
- KCNC1 (potassium voltage-gated channel subfamily C member 1)
- KLRG1 (killer cell lectin like receptor G1)
- LAMP1 (lysosome associated membrane protein 1)
- LOC222070
- MBOAT7 (membrane bound acylglycerophosphatidylinositol O-acyltransferase MBOAT7)
- MC1R (melanocortin 1 receptor)
- MIA3 (MIA SH3 domain ER export factor 3)
- MS4A6A (membrane spanning 4-domains A6A)
- MTHFR (methylenetetrahydrofolate reductase)
- MYCN (MYCN proto-oncogene, bHLH transcription factor)
- MYOZ3 (myozenin 3)
- N4BP2L1 (NEDD4 binding protein 2 like 1)
- NEDD4L (NEDD4 like E3 ubiquitin protein ligase)
- NGDN (neuroguidin)
- NOVA2 (NOVA alternative splicing regulator 2)
- NR2F1 (nuclear receptor subfamily 2 group F member 1)
- NUDT18 (nudix hydrolase 18)
- PEX3 (peroxisomal biogenesis factor 3)
- PGAP4 (post-GPI attachment to proteins GalNAc transferase 4)
- PHEX (phosphate regulating endopeptidase X-linked)
- PIGR (polymeric immunoglobulin receptor)
- PLEKHG3 (pleckstrin homology and RhoGEF domain containing G3)
- PPP1R15A (protein phosphatase 1 regulatory subunit 15A)
- PRUNE2 (prune homolog 2 with BCH domain)
- PSD3 (pleckstrin and Sec7 domain containing 3)
- PSMB1 (proteasome 20S subunit beta 1)
- RAPGEF5 (Rap guanine nucleotide exchange factor 5)
- RBFA (ribosome binding factor A)
- RHOBTB2 (Rho related BTB domain containing 2)
- RNF208 (ring finger protein 208)
- SCN11A (sodium voltage-gated channel alpha subunit 11)
- SCN2B (sodium voltage-gated channel beta subunit 2)
- SDC2 (syndecan 2)
- SETD1B (SET domain containing 1B, histone lysine methyltransferase)
- SFRP4 (secreted frizzled related protein 4)
- SH3GL3 (SH3 domain containing GRB2 like 3, endophilin A3)
- SIPA1L1 (signal induced proliferation associated 1 like 1)
- SIX2 (SIX homeobox 2)
- SLA (Src like adaptor)
- SLC11A1 (solute carrier family 11 member 1)
- SLC34A2 (solute carrier family 34 member 2)
- SMAD4 (SMAD family member 4)
- SMTN (smoothelin)
- SP100 (SP100 nuclear body protein)
- SPOCK2 (SPARC (osteonectin), cwcv and kazal like domains proteoglycan 2)
- THAP3 (THAP domain containing 3)
- TPP1 (tripeptidyl peptidase 1)
- TRA2A (transformer 2 alpha homolog)
- TSR3 (TSR3 ribosome maturation factor)
- USH1C (USH1 protein network component harmonin)
- VIPR1 (vasoactive intestinal peptide receptor 1)
- VPS37A (VPS37A subunit of ESCRT-I)
- ZFTRAF1 (zinc finger TRAF-type and ring finger containing 1)
- ZNF440 (zinc finger protein 440)
- ZNF471 (zinc finger protein 471)

Down-regulated or lower (100):
ZBTB39, CLDND1, NMD3, ABHD17B, APLP1, DAGLA, IRF6, LDHB, H2AC16, ANKFY1, MEIS2, GNA14, LINS1, KCNJ3, BRIP1, LOC80054, NRBF2, PDK1, NIPAL2, DUSP13B, KLK5, PRR4, BMP4, MANBA, TAF4B,
KITLG, DHX35, USP27X, TTC4, ZNF227, EFNA3, SLC3A1, ZNF480, SGPP1, YIPF5, GNA13, ANXA2P3, ATAD5, EMSY, CDK3, CMAS, SCYL2, PGM3, SAMD9, MATK, ACAD10, CNGB3, MCC, CHKB, F3,
QPCTL, NPL, PRICKLE3, GDAP1, GABPA, IGFBP6, COMMD10, HSD17B11, RAD51B, CAMK1, CAPG, FRS2, H2AC15, SERPINF1, GFPT2, SLC17A5, TRPV6, CWF19L1, ASH1L, NUS1P3, ZNF492, DGAT1, B3GNT2, MBTPS2, RGS20,
EXOC5, BTF3P12, ENTPD7, GTF2I, ZNF134, GALK1, TBL1XR1, NEIL3, HTR1E, ZNF552, LMO2, RNF146, GDE1, CNNM4, LYZ, UNC119, LOC171220, EIF2S3, STK16, SLC27A6, OSGEPL1, ZNF141, TCTN1, BEX4, TMEM230

Gene set: chlorpropamide-3210
